CRCGN012_HEPG2_24H:J13
Homo sapiens, Harmonizome dataset Carcinogenome Chemical Perturbation Carcinogenicity Signatures

DMSO perturbation at 24 h in HEPG2 (Carcinogenome)

Set type: small molecule perturbation
Association: gene-small molecule perturbation associations by differential expression of gene following small molecule perturbation
Measurement: gene expression by L1000 assay

Increased expression (34):
PPARG, BACE2, TIAM1, SLC27A3, ATP11B, CXCL2, RAB21, IKZF1, CHMP6, CARMIL1, VGLL4, TBC1D10C, XPNPEP1, KLHL9, NFATC4, EVL, KCNK1, DRAP1, RXYLT1, P4HTM, LOC128031832, DYNLT3, TIMM22, ADH5, CEP57,
PLA2G2A, PYCR1, C1RL, PTP4A2, RPP30, RFC5, MRPL42, PCDHB11, CCNF

Decreased expression (36):
ITFG1 ADI1 CDC20 CD58 CCNB2 TP53BP2 THAP11 SLC7A5 KDM3A HSD17B11 CHMP4B DNTTIP2 ABCB6 IARS2 MAPK13 TLE1 FGFR4 SPAG4 CTSD TRIB3 PSRC1 DNAJB6 HERPUD1 HMGCS1 TENT4A
BPHL NT5DC2 RAB38 DHRS7 STARD13 SNX11 WDR47 ZMIZ1 REEP5 FADS2 PCNA
